3hr diltiazem
Rattus norvegicus, Enrichr library TG GATES 2020

Set type: genes differentially expressed in rat or human cells and tissues after a compound
Resource: https://toxico.nibiohn.go.jp/english/

Genes (268):
Alpl, Ifnar2, Pth1r, Fahd1, Pmepa1, Fndc3a, Lpar6, Osbpl11, Lrat, Ctsl, Gpatch4, Anks4b, DENN2B, Hyal2, Cyp26b1, Il1r1, Bcl6, Trak2, Prkd3, Prdm10, Hmgcr, LOC120102855, LOC102546432, Tnk2, Gucy1b1,
Chac2, Parp9, Smn1, Gpr146, Tgif1, Zbtb38, Tubb6, Nip7, Crem, Phf20l1, Pinx1, Pcsk6, Zfhx3, Zeb2, Ube2g2, Thoc5, Rpp38, Pprc1, Rb1, Eef1e1, Fasn, Ncdn, Jade1, Polr1e, Mbnl2,
Med31, Mettl15, Gbp7, Nudt4, Mrps33, Pdzrn3, Ddx60, Col1a1, Got1, Kras, Golph3l, Trim5, Sox6, Taf4b, Zyx, Wdr43, Ccnyl1, Gucy1b2, Plxna2, Mllt3, Rhob, Mat2a, Irx1, Gadd45b, Ppfibp2,
Pxmp4, Tgfb2, Tec, Per3, LOC102554026, Mrpl47, Yeats4, Sdc4, Rhobtb1, Bmf, Slc22a23, Shb, Nxt2, Armcx1, Nop58, Pla2g4a, Pla2g12a, Bcar3, Meis1, Ndufaf4, Pcmtd2, S100a9, Slc25a29, Arhgef3, Pcdh20,
Gpd1l, Id1, Ankrd44, Trim26, Dnaaf9, Zfp385b, Srf, Nacc2, Gck, Tpm4, Znrf3, Lpin2, Ttpal, Rab40b, Pdcd4, Meis2, Trim14, Eif2b3, Rrs1, Adm, Myo7a, Khnyn, Phldb2, Fxyd1, Khdrbs3,
Efna5, Soat1, Ctps1, Atg10, Dusp6, Syncrip, Sds, Hykk, Inpp5f, Thbd, Cxcl10, Pck1, Tbx3, Ldlrad4, Ccnb1, Ube2h, Zfp639, Homer1, Anxa1, Lin7a, Lrrfip1, Slc1a2, Sorbs2, Ctdsp2, Cyp2a2,
Gtpbp4, Abcb1a, Kank1, Cd200r1l, Ablim3, Btg3, Tnfrsf12a, Mapkapk2, Arl11, LOC102546992, Coq10b, Tut4, Zfp655, Mex3b, Nolc1, Cxcl12, Ttc8, Klf2, Samd9l2, Crebrf, Lima1, Baz1a, Anapc2, Fmo3, Cyp8b1,
Eppk1, Aurka, Gnl3, Inhba, Sgms1, Slfn5, Lmcd1, Lrrc4c, Pcnx4, C5h1orf210, Limk2, Nmnat3, Retreg1, Oaf, Eif1a, Nop56, Rem2, Gar1, Mpdz, Senp7, Ankrd46, Pld1, Paqr7, Kcnj8, Cc2d2a,
Ppara, Crppa, Xiap, Dock10, Stambpl1, Actc1, Zfp568, Bcl3, Kcns3, Rrp12, Rarb, Zfp467, C5h8orf34, Trmt61a, Zfand2a, Slc25a15, Arhgef37, C1h19orf12, Ddx21, Palm2akap2, Mtfmt, Ddhd2, Azin1, Tsr1, Shisa3,
Cobl, LOC102546572, Hhex, Vps33a, Timp3, S1pr3, Igfbp1, Tcf7l2, Slc28a2, Stat3, Plpp3, Cyp17a1, Tgfb3, Atp1b1, Ell2, Rnf141, Wdr75, Csgalnact1, Ccdc86, Lrig3, Zc3h6, Tsc22d1, Pak1ip1, Atrx, Tom1l1,
Arhgap6, Ppan, Skil, Lyst, Rreb1, Fgl2, Slc19a2, Cstpp1, Sesn1, Cdkn1a, Sfxn5, Ccng2, Apex1, Riox1, Actg1, Galnt11, Slc16a6, Ykt6
